Organism: Homo sapiens
Source: Harmonizome dataset Tahoe Therapeutics Tahoe 100M Perturbation Atlas
Set type: drug perturbation
Association: gene-drug perturbation associations by differential expression of gene following drug perturbation
Measurement: gene expression by RNA-seq

Increased expression (100):
HSP90AA1 HSP90AB1 HMGB2 HSP90B1 FTL BHLHE40 TOP2A FTH1 GPBP1 CTNNB1 NPM1 RPS3 DDIT4 UBA6 HNRNPDL RPS12 RNF145 BZW1 APLP2 MT2A PTMA ELF3 HILPDA TMF1 PDIA3
PRRC2C NFKBIA NUP58 MYO6 SREK1 ALCAM SEMA3B HYOU1 MSN RPS7 CD46 KMT2E EIF4G2 YTHDC1 BNIP3L CSDE1 AFDN SET TOP1 PLOD2 DRAP1 RPL21 KTN1 SLMAP LDHA
S100A6 RPL17-C18orf32 TPM3 MYH9 EIF2S2 ANP32B PTPN12 MKRN1 PTP4A2 RPS17 CD9 KDM6A ERRFI1 PCBP2 ARL6IP1 RYK VEZT B2M RAB6A PPP1R15A DSTN ITCH NCKAP1 CBX3 FAM13A
HP1BP3 SPTBN1 GOLGA4 SRSF11 SRRM1 FLNA HDGF HMGN2 MBNL1 SRRM2 PNISR DNAJC5 EIF4G1 PAPOLA PABPN1 RTN4 CALR CYP51A1 YWHAG HNRNPU HNRNPH1 FERMT2 ANXA1 CD109 CSNK1A1

Decreased expression (100):
- GAPDH (glyceraldehyde-3-phosphate dehydrogenase)
- ACTG1 (actin gamma 1)
- HSPA5 (heat shock protein family A (Hsp70) member 5)
- RPL35A (ribosomal protein L35a)
- UBC (ubiquitin C)
- S100A10 (S100 calcium binding protein A10)
- TM4SF1 (transmembrane 4 L six family member 1)
- KRT7 (keratin 7)
- RPL34 (ribosomal protein L34)
- RPL8 (ribosomal protein L8)
- FN1 (fibronectin 1)
- TMSB10 (thymosin beta 10)
- NDRG1 (N-myc downstream regulated 1)
- TPT1 (tumor protein, translationally-controlled 1)
- POTEF (POTE ankyrin domain family member F)
- AHNAK (AHNAK nucleoprotein)
- PABPC1 (poly(A) binding protein cytoplasmic 1)
- TMSB4X (thymosin beta 4 X-linked)
- CD2AP (CD2 associated protein)
- RPS23 (ribosomal protein S23)
- CCND1 (cyclin D1)
- LPP (LIM domain containing preferred translocation partner in lipoma)
- PARP14 (poly(ADP-ribose) polymerase family member 14)
- IGFBP3 (insulin like growth factor binding protein 3)
- LMO7 (LIM domain 7)
- EIF1 (eukaryotic translation initiation factor 1)
- LY6E (lymphocyte antigen 6 family member E)
- EXT1 (exostosin glycosyltransferase 1)
- DEK (DEK proto-oncogene)
- RPLP1 (ribosomal protein lateral stalk subunit P1)
- MDK (midkine)
- IFI16 (interferon gamma inducible protein 16)
- TSC22D2 (TSC22 domain family member 2)
- TRIO (trio Rho guanine nucleotide exchange factor)
- SDC4 (syndecan 4)
- ANXA2 (annexin A2)
- TMEM263 (transmembrane protein 263)
- LOC112694756 (uncharaterized LOC112694756)
- RPS15 (ribosomal protein S15)
- RPL32 (ribosomal protein L32)
- GRB10 (growth factor receptor bound protein 10)
- CD63 (CD63 molecule)
- RPS24 (ribosomal protein S24)
- DSG2 (desmoglein 2)
- SQSTM1 (sequestosome 1)
- KRT8 (keratin 8)
- H1-0 (H1.0 linker histone)
- PTK2 (protein tyrosine kinase 2)
- RRBP1 (ribosome binding protein 1)
- PGK1 (phosphoglycerate kinase 1)
- RPS5 (ribosomal protein S5)
- RPS19 (ribosomal protein S19)
- MARCKS (myristoylated alanine rich protein kinase C substrate)
- RPL19 (ribosomal protein L19)
- RPL23 (ribosomal protein L23)
- SAMD4A (sterile alpha motif domain containing 4A)
- ARF1 (ARF GTPase 1)
- RPS21 (ribosomal protein S21)
- RPS11 (ribosomal protein S11)
- PPDPF (pancreatic progenitor cell differentiation and proliferation factor)
- ZSWIM6 (zinc finger SWIM-type containing 6)
- TMEM123 (transmembrane protein 123)
- RHOA (ras homolog family member A)
- CTSB (cathepsin B)
- F11R (F11 receptor)
- OAZ1 (ornithine decarboxylase antizyme 1)
- G0S2 (G0/G1 switch 2)
- MX2 (MX dynamin like GTPase 2)
- RALGPS2 (Ral GEF with PH domain and SH3 binding motif 2)
- GNB1 (G protein subunit beta 1)
- SMURF2 (SMAD specific E3 ubiquitin protein ligase 2)
- GNAS (GNAS complex locus)
- LIMCH1 (LIM and calponin homology domains 1)
- FBXO32 (F-box protein 32)
- EPCAM (epithelial cell adhesion molecule)
- RPL14 (ribosomal protein L14)
- RPS6 (ribosomal protein S6)
- RPS29 (ribosomal protein S29)
- RPL28 (ribosomal protein L28)
- RPL11 (ribosomal protein L11)
- UBR5 (ubiquitin protein ligase E3 component n-recognin 5)
- ZBTB20 (zinc finger and BTB domain containing 20)
- TAPBP (TAP binding protein)
- CCNI (cyclin I)
- HLA-B (major histocompatibility complex, class I, B)
- RAD21 (RAD21 cohesin complex component)
- COXFA4L3 (cytochrome c oxidase associated subunit FA4L3)
- RPL4 (ribosomal protein L4)
- SP100 (SP100 nuclear body protein)
- TEAD1 (TEA domain transcription factor 1)
- SEC31A (SEC31 homolog A, COPII component)
- LGALS3 (galectin 3)
- STEAP4 (STEAP4 metalloreductase)
- ASTN2 (astrotactin 2)
- NUCKS1 (nuclear casein kinase and cyclin dependent kinase substrate 1)
- EIF4A2 (eukaryotic translation initiation factor 4A2)
- RNF213 (ring finger protein 213)
- DDX5 (DEAD-box helicase 5)
- TXNRD1 (thioredoxin reductase 1)
- SVIL (supervillin)

Gene list: Canagliflozin (hemihydrate)_NCI-H2347
Canagliflozin (hemihydrate) perturbation in NCI-H2347 cell line (Tahoe Therapeutics)
